# CPC006 MCF7 24H-l-sulforophane-10.0

Organism: Homo sapiens
Source: Enrichr library LINCS L1000 Chem Pert
Set type: genes differentially expressed after treatment with a drug or compound
Resource: https://clue.io/

Up-regulated or higher (52):
- BAG4 (BAG cochaperone 4)
- C6orf62 (chromosome 6 open reading frame 62)
- ERGIC3 (ERGIC and golgi 3)
- TAF1A (TATA-box binding protein associated factor, RNA polymerase I subunit A)
- CDHR1 (cadherin related family member 1)
- MAPKBP1 (mitogen-activated protein kinase binding protein 1)
- MBNL2 (muscleblind like splicing regulator 2)
- LOXL1 (lysyl oxidase like 1)
- APOE (apolipoprotein E)
- AKIRIN2-AS1
- C11ORF48
- METTL4 (methyltransferase 4, N6-adenosine)
- RPAP1 (RNA polymerase II associated protein 1)
- HIGD1A (HIG1 hypoxia inducible domain family member 1A)
- MSX1 (msh homeobox 1)
- USP14 (ubiquitin specific peptidase 14)
- CCND2 (cyclin D2)
- FDFT1 (farnesyl-diphosphate farnesyltransferase 1)
- ARF6 (ARF GTPase 6)
- PEA15 (proliferation and apoptosis adaptor protein 15)
- BHLHE40 (basic helix-loop-helix family member e40)
- AKR1A1 (aldo-keto reductase family 1 member A1)
- TMEM258 (transmembrane protein 258)
- CD81 (CD81 molecule)
- EP300 (EP300 lysine acetyltransferase)
- APBB2 (amyloid beta precursor protein binding family B member 2)
- SH3BP5 (SH3 domain binding protein 5)
- ARHGAP25 (Rho GTPase activating protein 25)
- ADRB3 (adrenoceptor beta 3)
- CHN2 (chimerin 2)
- NPRL2 (NPR2 like, GATOR1 complex subunit)
- NSUN5P1 (NSUN5 pseudogene 1)
- POLD4 (DNA polymerase delta 4, accessory subunit)
- ASAP2 (ArfGAP with SH3 domain, ankyrin repeat and PH domain 2)
- SYNGR3 (synaptogyrin 3)
- ADCY2 (adenylate cyclase 2)
- LOC100170939
- RAC2 (Rac family small GTPase 2)
- BNC2 (basonuclin zinc finger protein 2)
- GBE1 (1,4-alpha-glucan branching enzyme 1)
- GPRASP3 (G protein-coupled receptor associated sorting protein family member 3)
- ANKRD12 (ankyrin repeat domain 12)
- PROS1 (protein S)
- PTK2B (protein tyrosine kinase 2 beta)
- ABAT (4-aminobutyrate aminotransferase)
- ERLIN1 (ER lipid raft associated 1)
- NOC2L (NOC2 like nucleolar associated transcriptional repressor)
- CLN3 (CLN3 lysosomal/endosomal transmembrane protein, battenin)
- ALDOB (aldolase, fructose-bisphosphate B)
- KCND3 (potassium voltage-gated channel subfamily D member 3)
- CD40 (CD40 molecule)
- BLCAP (BLCAP apoptosis inducing factor)

Down-regulated or lower (20):
- ACADL (acyl-CoA dehydrogenase long chain)
- ADCK2 (aarF domain containing kinase 2)
- ANXA11 (annexin A11)
- ATP8B2 (ATPase phospholipid transporting 8B2)
- CNOT3 (CCR4-NOT transcription complex subunit 3)
- CNOT8 (CCR4-NOT transcription complex subunit 8)
- CPNE3 (copine 3)
- CREBBP (CREB binding lysine acetyltransferase)
- DNAJA2 (DnaJ heat shock protein family (Hsp40) member A2)
- GABBR2 (gamma-aminobutyric acid type B receptor subunit 2)
- GAR1 (GAR1 ribonucleoprotein)
- HAUS7 (HAUS augmin like complex subunit 7)
- IFI44L (interferon induced protein 44 like)
- IFT81 (intraflagellar transport 81)
- NABP1 (nucleic acid binding protein 1)
- NR2E3 (nuclear receptor subfamily 2 group E member 3)
- PKIG (cAMP-dependent protein kinase inhibitor gamma)
- VEGFD (vascular endothelial growth factor D)
- WASHC3 (WASH complex subunit 3)
- WIPF2 (WAS/WASL interacting protein family member 2)
